Screen: Increased/decreased  ACE2  cell surface abundance in HuH-7
Species: Homo sapiens
Database: BioGRID ORCS
Description: A genome-wide CRISPR screen was carried out in liver-derived HuH7 ACE2-enriched cells to identify cell type specific positive and negative regulators of ACE2 surface abundance. The authors listed the top ranked gene hits in Table S1.
Cells: HuH-7 (Hepatoma Cell Line)
Setup: Timecourse, 14 Days
Phenotype: protein/peptide distribution
Library: GECKO v2 (CRISPRn, knockout, Cas9)
Format: Pool, positive and negative selection
Genes scored: 21661
Analysis: MaGeCK
Hit criterion: Score.1 (Rank) < 25.0 OR Score.3 (Rank) < 25.0
Study: Sherman EJ (2022), PMID 35231079

Hits (48):
- CXXC1 (CXXC finger protein 1): Rank 1
- AAAS (aladin WD repeat nucleoporin): Rank 2
- RANBP10 (RAN binding protein 10): Rank 3
- SLC22A25 (solute carrier family 22 member 25): Rank 4
- KAT6A (lysine acetyltransferase 6A): Rank 5
- KRTCAP2 (keratinocyte associated protein 2): Rank 6
- BCL9L (BCL9 like): Rank 7
- ATP6V0A4 (ATPase H+ transporting V0 subunit a4): Rank 8
- RBX1 (ring-box 1): Rank 9
- MNAT1 (MNAT1 component of CDK activating kinase): Rank 10
- ATP6V1E1 (ATPase H+ transporting V1 subunit E1): Rank 11
- SSH1 (slingshot protein phosphatase 1): Rank 12
- LGR4 (leucine rich repeat containing G protein-coupled receptor 4): Rank 13
- UBXN7 (UBX domain protein 7): Rank 14
- VTA1 (vesicle trafficking 1): Rank 15
- MAML1 (mastermind like transcriptional coactivator 1): Rank 16
- GPRIN1 (G protein regulated inducer of neurite outgrowth 1): Rank 17
- RAC2 (Rac family small GTPase 2): Rank 18
- TDRKH (tudor and KH domain containing): Rank 19
- UGP2 (UDP-glucose pyrophosphorylase 2): Rank 20
- KITLG (KIT ligand): Rank 21
- HNF4A (hepatocyte nuclear factor 4 alpha): Rank 22
- AJUBA (ajuba LIM protein): Rank 23
- LRRFIP2 (LRR binding FLII interacting protein 2): Rank 24
- MPG (N-methylpurine DNA glycosylase): Rank 415
- ILK (integrin linked kinase): Rank 1.25e+03
- EIF2B1 (eukaryotic translation initiation factor 2B subunit alpha): Rank 3.09e+03
- ELANE (elastase, neutrophil expressed): Rank 9.06e+03
- UROD (uroporphyrinogen decarboxylase): Rank 1.18e+04
- RPL12 (ribosomal protein L12): Rank 1.42e+04
- POLRMT (RNA polymerase mitochondrial): Rank 1.48e+04
- CHD8 (chromodomain helicase DNA binding protein 8): Rank 1.6e+04
- REEP6 (receptor accessory protein 6): Rank 1.62e+04
- ECM2 (extracellular matrix protein 2): Rank 1.94e+04
- SLC25A28 (solute carrier family 25 member 28): Rank 1.95e+04
- STK11 (serine/threonine kinase 11): Rank 1.99e+04
- MIR6785 (microRNA 6785): Rank 2.02e+04
- HHEX (hematopoietically expressed homeobox): Rank 2.07e+04
- NR6A1 (nuclear receptor subfamily 6 group A member 1): Rank 2.09e+04
- NR5A2 (nuclear receptor subfamily 5 group A member 2): Rank 2.15e+04
- GREB1L (GREB1 like retinoic acid receptor coactivator): Rank 2.16e+04
- ZNF217 (zinc finger protein 217): Rank 2.16e+04
- KRTAP4-7 (keratin associated protein 4-7): Rank 2.17e+04
- SLC38A12 (solute carrier family 38 member 12): Rank 2.17e+04
- GAPDH (glyceraldehyde-3-phosphate dehydrogenase): Rank 2.17e+04
- STAG2 (STAG2 cohesin complex component): Rank 2.17e+04
- USP17L11 (ubiquitin specific peptidase 17 like family member 11): Rank 2.17e+04
- MIDN (midnolin): Rank 2.17e+04
